# ZNF431 (DataSet_01_128)

Organism: Homo sapiens
Source: KnockTF
Method: differential expression after knockdown or knockout of a transcription factor or cofactor; direction is not given

Most changed genes, in the source's order (500):
CYP3A7, PHYHIPL, LRRTM2, TCP11L2, DDAH1, SERPINE2, A2M, SULF2, CLCA2, SELENOP, C4B, CHORDC1, ACTG2, PBK, PLPP1, KCND2, TTC39A, MNS1, CAPN2, SMU1, ZNF675, CCN4, CXADR, ACTA2, ANGPTL2,
SIAE, GAS2L3, TMT1A, FDXR, IGFBP5, FAXDC2, RAET1L, PDGFRL, SERF1A, ARFGEF3, RBM11, WDFY1, LAMC1, TUBA1B, CDK1, HMOX1, ARHGAP11A, E2F8, TEX30, SECTM1, TC2N, CDC6, RTTN, MAP2, DNAH14,
KIF20B, NETO2, APOBEC2, CEP55, TRAF5, NCAPG, RPS10P7, CLDN1, TPMT, BLNK, MMP1, ACBD7, SLC25A33, ITGA11, ECE1, LYPLA1, ATAD2, TP53I3, APOD, FAM111B, SMIM14, MAL2, CENPK, GJB2, APOBR,
TTK, OR6K2, KIF14, MND1, P2RY14, POSTN, CYP2A6, H4C13, BCL6, PCLAF, HPSE, ABCA1, CCNB2, STEAP3, SI, SUGCT, DQX1, ZNF273, CDS1, ANLN, SPC25, PCDH11X, CD248, COLEC10, H3C1,
CKAP2L, DIPK1A, DDB2, KNL1, SGO2, HAS2, ZNF596, NUF2, CDH11, LAMA4, CHRM2, RDX, SLC25A51, RTKN2, RASEF, TMEFF2, C5orf34, RBBP4, LBP, CDKN3, DLGAP5, ABI3BP, NEDD1, SCN7A, HOOK1,
ZWILCH, TGFB3, G2E3, STK26, GRHL3, ZNF431, CLDN6, ABRACL, KRTAP4-2, SEMA3C, CCNE2, CENPU, APOC1P1, TMEM45A, MR1, TUBA1C, SLFN5, SIDT2, FBXO5, GCA, TOMM20, TPD52, SERPINE1, LSM3, BMAL2,
FAM13C, BUB1B, DBF4, ACSM2B, YWHAZ, MCM8, STIL, APOBEC3H, KLHDC8B, CTSO, CENPF, TOP2A, VRK2, ABCA12, LPXN, TRAPPC2, FKBP5, SCD, SRGAP3, KIF1A, MKI67, HGF, COQ8A, C16orf89, FAT4,
FAM114A1, LRRC8C, HMGB2, SKA3, CKAP2, SASS6, CIP2A, PYROXD1, GLDC, GBP3, SPRR2D, OR2AG1, DRAXIN, NDC80, ATP1B2, TMCO1, CRIPAK, LRP1, ERCC6L, DSE, CDCA8, UCP2, LAMB2, NACC1, KLRA1P,
ZNF385D, DNAI3, MCUB, PPARGC1A, CDCA2, NAV2, EIF4E, TP53INP1, SDHD, H4C4, NDRG1, PRSS1, IGDCC4, KIF23, WDR76, RAP1B, CCDC80, GPX3, SKA1, LIN9, KBTBD8, CALM2, NBN, KLF10, CCDC18,
H2AC17, CEP135, LHFPL6, KIF18A, SLC2A10, RWDD4, PDP2, DRAM1, GAA, TAFA2, ROPN1L, PATJ, ZNF681, BRIX1, ST13P4, VRK1, L3HYPDH, IMMP1L, COL5A2, GLIPR1, ANXA3, UBE2T, SNAP91, PLAC8, ERO1A,
LYPLA2, ZFP1, BNIP3L, DEPDC1, BTG2, PAPPA, LPCAT2, LNX2, PTCHD4, CCNA2, EIF5A2, SLIT3, SPDL1, ANP32E, CLSPN, F3, CCNC, CMBL, NRBP2, THBS3, NCAPG2, SETD7, OSTN, NEIL3, IDH1,
RAP2B, HSD17B12, ASAP2, COL4A5, EEF1E1, OXCT1, PRKAB2, IGIP, NADSYN1, PDIA5, HEY1, H4C3, SGSH, DENND1B, PCMTD1, ANKRD13A, CRYL1, TPX2, TRPA1, GOLM1, HMMR, MTBP, SLC25A40, ATPSCKMT, RGS16,
FANCI, CREB3L2, MAD2L1, ECT2, SLC25A2, ANXA4, KIF21A, CHEK1, TRIP13, IFITM3, USP53, POLE2, SEC31B, MYO1B, LOC348840, ASPM, CDC20, ATAD5, SGMS2, DEXI, CENPL, BUB1, TP53I11, RTL9, SPATA18,
BLM, RNASET2, GLT8D1, GPN3, DDR1, EML1, DCK, GNG2, TMOD1, GNAI1, THNSL2, ORC3, KIF2C, ZDHHC13, PRR16, SHTN1, ORAI3, ANKRA2, OSCP1, UBE2V2, RASL11B, TAGLN, LMO7, SERTAD4, AUNIP,
ST8SIA1, PAPSS2, SMC4, CPT1A, PRC1, H6PD, ARL6IP1, BRCA2, UNC5B, CALCOCO1, RRAGD, NCBP1, PGCKA1, ZNF436, SNX10, LEF1, C1QTNF7, EPS8, RAB3B, EFNB3, PNO1, GPR35, DNAJC9, ABTB3, SPAG11B,
CKS2, ZNF667, TIPIN, EXPH5, RHOBTB3, PSMA3, POTEKP, PRSS3P2, EML4, PCSK1N, PNP, EFEMP1, TAAR6, EFR3B, INA, SYNE2, OSMR, GEN1, RFTN1, ENPP2, OR10G9, BMPR1B, IGFBP7, CHPF, ACAT2,
GLS, FMO1, LSM5, TCF7L1, NIPA1, PRKD3, RGS17, NTAQ1, LINC00173, CREB3L1, TMPO, ZNF124, PCOLCE, NCAPH, JAM3, ZBTB20, DSCC1, NIBAN1, SENP1, ZNF680, CAMK2A, WWC1, PRIM2, CALB1, FOXO4,
MS4A4A, UBA3, ISLR, CDK5RAP3, DEPP1, VBP1, C1R, TP53TG1, EPPIN, ZNF519, PIDD1, FNBP1L, SERPINF1, TXNL4B, SHMT1, CREBL2, ZNF28, CLDN12, CLOCK, TAF1B, ADH1C, ACAD10, DPH3, BRIP1, SCN4B,
ATP6V1A, NUSAP1, MVP, C4orf33, ZNF107, FGL2, MFSD6, SPARC, PLPP3, COL14A1, GNGT1, CCDC15, JAG1, PLPP5, PERP, HECTD2, GRK4, SLC19A2, L3MBTL3, EZH2, ZNF765, COQ10B, TMEM130, ZGRF1, BBOF1,
FBLN5, FGGY, RPSA, SFR1, GJC1, NR1D2, YEATS4, FAM111A, H2BC4, XPOT, B3GNT1, ULBP1, EMC4, PIP4K2C, MELK, POU5F1, USP1, C5orf24, CX3CR1, ACBD5, NPBWR1, FRMD6, MTFR2, SSR3, MC4R
